Gene set: CPC008 HT29 6H-vu0410183-2-10.0
Species: Homo sapiens
Database: Enrichr library LINCS L1000 Chem Pert
Set type: genes differentially expressed after treatment with a drug or compound
Resource: https://clue.io/

Up-regulated or higher (64):
ADCY2, ADH5, ADRA2A, AKR1B1, APOE, ARHGEF3, ASRGL1, ATP11A, ATXN2L, B9D2, BIRC2, CACNG4, CACNG5, CAPN10, CARMIL1, CCDC106, CCHCR1, CCL25, CD44, CDC40, CDH3, CEP72, CEP76, CEP83, CLN8,
CNOT3, CNOT8, CPD, DFFB, DYNC2LI1, FAIM, FAM149B1, FBXL12, GADD45B, GHR, GPR107, GTF2H3, HEMK1, HLF, HNRNPAB, HOMER2, HSD17B11, KIF5C, LAP3, NALF1, NKAPD1, NPHP4, OR2B2, PAX4, PLCE1,
PPFIBP2, RAC2, RBM15B, RHOV, SH3BP5, SNCA, STX1A, TANK, TCERG1, TRIM13, UBE2C, UBQLN2, UTP14A, VWA7

Down-regulated or lower (26):
- ABHD2 (abhydrolase domain containing 2, acylglycerol lipase)
- ACOX1 (acyl-CoA oxidase 1)
- AJAP1 (adherens junctions associated protein 1)
- APAF1 (apoptotic peptidase activating factor 1)
- BSPRY (B-box and SPRY domain containing)
- CDK10 (cyclin dependent kinase 10)
- CEP97 (centrosomal protein 97)
- COPB2 (coat protein complex I subunit beta 2)
- CRISP3 (cysteine rich secretory protein 3)
- ECEL1 (endothelin converting enzyme like 1)
- EGFR (epidermal growth factor receptor)
- FERMT2 (FERM domain containing kindlin 2)
- FFAR2 (free fatty acid receptor 2)
- GPRASP3 (G protein-coupled receptor associated sorting protein family member 3)
- HROB (homologous recombination factor with OB-fold)
- ICAM3 (intercellular adhesion molecule 3)
- IGHM (immunoglobulin heavy constant mu)
- MBNL1 (muscleblind like splicing regulator 1)
- MELK (maternal embryonic leucine zipper kinase)
- NALF2 (NALCN channel auxiliary factor 2)
- OXCT1 (3-oxoacid CoA-transferase 1)
- PLCB3 (phospholipase C beta 3)
- PSMD10 (proteasome 26S subunit, non-ATPase 10)
- RPN1 (ribophorin I)
- SKIC2 (SKI2 subunit of superkiller complex)
- STAT5B (signal transducer and activator of transcription 5B)
